AA-45-BL29_0.1uM
Homo sapiens, Harmonizome dataset NIBR DRUG-seq U2OS MoA Box Gene Expression Profiles

Dose=0.1uM, DL-Tyrosine (Novartis, 1153)

Link: https://pubchem.ncbi.nlm.nih.gov/compound/1153
Set type: drug perturbation
Association: gene-drug perturbation associations by differential expression of gene following drug perturbation
Measurement: gene expression by RNA-seq

Increased expression (70):
- COX6A1 (cytochrome c oxidase subunit 6A1)
- RPL35 (ribosomal protein L35)
- RPS18 (ribosomal protein S18)
- RPS29 (ribosomal protein S29)
- RPL31 (ribosomal protein L31)
- MRPL36 (mitochondrial ribosomal protein L36)
- RPS10 (ribosomal protein S10)
- BLVRB (biliverdin reductase B)
- RPS21 (ribosomal protein S21)
- UQCRQ (ubiquinol-cytochrome c reductase complex III subunit VII)
- FAU (FAU ubiquitin like and ribosomal protein S30 fusion)
- TMEM258 (transmembrane protein 258)
- TMA7 (translation machinery associated 7 homolog)
- PSME2 (proteasome activator subunit 2)
- RPL35A (ribosomal protein L35a)
- NDUFA12 (NADH:ubiquinone oxidoreductase subunit A12)
- ELOB (elongin B)
- RPL38 (ribosomal protein L38)
- RPL41 (ribosomal protein L41)
- MT1E (metallothionein 1E)
- UFD1 (ubiquitin recognition factor in ER associated degradation 1)
- POLR2F (RNA polymerase II, I and III subunit F)
- RPS7 (ribosomal protein S7)
- RPS19 (ribosomal protein S19)
- RPL19 (ribosomal protein L19)
- RPL36 (ribosomal protein L36)
- S100A10 (S100 calcium binding protein A10)
- RSL24D1 (ribosomal L24 domain containing 1)
- RNASE1 (ribonuclease A family member 1, pancreatic)
- RPS27A (ribosomal protein S27a)
- NOL7 (nucleolar protein 7)
- NDUFB9 (NADH:ubiquinone oxidoreductase subunit B9)
- ROMO1 (reactive oxygen species modulator 1)
- RPS24 (ribosomal protein S24)
- UBC (ubiquitin C)
- POLR2L (RNA polymerase II, I and III subunit L)
- NDUFB6 (NADH:ubiquinone oxidoreductase subunit B6)
- MRPL14 (mitochondrial ribosomal protein L14)
- RPL13A (ribosomal protein L13a)
- COX4I1 (cytochrome c oxidase subunit 4I1)
- RPLP2 (ribosomal protein lateral stalk subunit P2)
- OCIAD2 (OCIA domain containing 2)
- SNRPG (small nuclear ribonucleoprotein polypeptide G)
- IL18 (interleukin 18)
- C19orf33 (chromosome 19 open reading frame 33)
- MDH2 (malate dehydrogenase 2)
- PAGE2B (PAGE family member 2B)
- ATP5MF (ATP synthase membrane subunit f)
- NDUFA6 (NADH:ubiquinone oxidoreductase subunit A6)
- TUBB4B (tubulin beta 4B class IVb)
- SPCS1 (signal peptidase complex subunit 1)
- PFDN5 (prefoldin subunit 5)
- RPL15 (ribosomal protein L15)
- RPS11 (ribosomal protein S11)
- RANBP1 (RAN binding protein 1)
- GSTO1 (glutathione S-transferase omega 1)
- NAA38 (N-alpha-acetyltransferase 38, NatC auxiliary subunit)
- MRPS21 (mitochondrial ribosomal protein S21)
- ATP5MG (ATP synthase membrane subunit g)
- PSMB6 (proteasome 20S subunit beta 6)
- YWHAB (tyrosine 3-monooxygenase/tryptophan 5-monooxygenase activation protein beta)
- RPL27 (ribosomal protein L27)
- PSMB1 (proteasome 20S subunit beta 1)
- RPL27A (ribosomal protein L27a)
- ATP5PO (ATP synthase peripheral stalk subunit OSCP)
- MRPL40 (mitochondrial ribosomal protein L40)
- NDUFB2 (NADH:ubiquinone oxidoreductase subunit B2)
- APOBEC3B (apolipoprotein B mRNA editing enzyme catalytic subunit 3B)
- TUBA1B (tubulin alpha 1b)
- PSMB4 (proteasome 20S subunit beta 4)

Decreased expression (36):
SAFB, PKM, MARCKSL1, ATP6V0C, EI24, KRT75, PPP2R1A, CDR2, ATP6AP1, EIF3B, UBL4A, ANO10, LRPAP1, REXO2, FKBP4, CKAP4, GRN, SERPINH1, FDXR, WDR6, VPS72, PHGDH, ACTN4, CAPNS1, POTEF,
ESYT1, TK1, EWSR1, EEF2, FSCN1, NFYC, HLA-B, YJU2, STIP1, PSMF1, EVA1A
